# 3d MLX

Organism: Rattus norvegicus
Source: Enrichr library TG GATES 2020
Set type: genes differentially expressed in rat or human cells and tissues after a compound
Resource: https://toxico.nibiohn.go.jp/english/

Genes (1188):
Hsd17b7, Galnt2, Ets2, Nrep, Mgll, Mccc2, Nos3, Clybl, Ppm1b, Aldh9a1, Emilin1, Fabp12, Thrb, Gngt2, Tmem268, Id1, Ugcg, C5h1orf210, LOC100911671, Depdc7, Idnk, Abcc2, C4bpb, Atp2a3, LOC100912167,
Fggy, Mettl8, Mgat2, Jak3, Mmd2, Sqle, Trim5, Fbxl17l1, B4galt1, Ppia, Hmmr, Gnat1, Me3, Plin2, Dennd2a, Cep70, Ccnd1, Lrat, Abcd1, Lipc, Rbfox2, Cotl1, Cyp2d4, Plvap, Fcgr3a,
Dcn, Tor4a, Trmt61a, Gsap, Eif1a, Anxa1, Ptprc, Ipo11, Dhtkd1, Myo1g, Ncf4, Pptc7, Pdk1, Ca14, Epcam, Gckr, Gpam, Cyp4f6, Ggta1, Mroh7, Tmem176b, Ccser2, Kif18b, Ca3, Lamc2,
Cln5, Gstp3, Tfec, Plxnb1, Rprm, Omd, Orm1, Gucy2c, Dennd2c, Kng2, Cd38, St8sia3, Sod3, Phldb2, Irf6, Tcea3, Myo18a, Il7r, Mvp, Dpm1, Hs3st6, Btg2, Hdc, Klc4, Pm20d1, Hoga1,
Vwf, Sdf2l1, Emc9, Unc5cl, Emp3, Cxcl9, Pex11a, Cmtm7, Gldc, Tmem163, Bkgd, Akr1c1, Socs3, Mst1, Arpin, Selenbp1, Dnph1, C8a, Fmo1, Dlg3, Pon3, Pld4, S100a11, Prkcz, Abcc8,
Ednrb, Epb41l1, Hycc2, Slc39a4, Vps13c, St3gal4, Cav2, Ptpn1, Pygl, Slc6a12, Nadk2, F5, Sec61a1, Tspan13, Enpp2, Lgals3bp, Klhl7, Mknk2, Ethe1, Cryz, Spire1, Scd, Capg, Fermt2, Eeig2,
Vav2, Pklr, Tnfrsf11b, Igf2bp3, Plpp5, Pdzph1, Mtap, Ppp2r1b, St6galnac2, Fbxo17, Slc44a2, Cela1, Fzd1, Adgrl4, Riox1, Trps1, Tmem258, C1qb, Hspa4l, Egr1, Sfxn5, Mgst3, Nrros, Nr1d2, Tmem135,
Bbs9, LOC501038, Tmed3, Il6st, Abtb3, 2810025M15Rikl, Rcan2, Pcp4l1, Ltbp1, Coq5, Tnfrsf9, Lrp5, Faap20, Phtf1, Gss, Igfbp2, Gmfg, Tmem38b, Lzts3, LOC102550246, Lcn2, Smyd2, Rgs2, Rdx, Slc17a4,
Prc1, Pdia4, Timp2, Lpo, Prkag2, Rnf144a, Smim24, Pnisr, Ano7, Zdhhc23, Thnsl2, Lrg1, Aoc1, Colec12, Slco3a1, Selenoi, MUP8, Etnk2, Clec4m, Fchsd2, Selenos, Clic1, Slc16a13, Cyp3a23-3a1, Ppp1r3b,
Apoa4, Unc93b1, Ppp1r27, Grk5, Thbd, Mcam, Plec, Shisa3, Fyn, Bcl6b, Mrpl15, Lingo1, Slc16a1, S100a8, Selenon, Lgsn, Lin7a, Ptprf, Kyat1, Sema4a, CGCT, Rab30, Hykk, Lrrc8d, Il18,
Simc1, Nab2, Tob2, Hmgcs1, Aspa, Meox2, Actn1, Tirap, Apln, Lipe, Arhgap25, LOC102546432, Cpne8, Fxyd5, Il2rg, Leo1, Map3k8, Klhl25, Il1r2, Adgrv1, Ifngr2, Fgf21, Pycard, Cyba, Slc25a48,
Cnpl, Rras2, Pip4k2a, Mavs, Mtmr7, Pole, Cyp2j3, Acsbg1, Fam3c, Mt2, Ptms, Fer1l5, Tlr4, Agtpbp1, Arid5a, Scly, Acvr1, Bpifa2f, Erg28, Me2, Coq8a, C1qa, Ccl21, Cd44, Wars1,
Runx1, Nfia, Stom, Cyp2u1, Emilin2, Il1rn, Rasl12, Dmgdh, Tm6sf1, Kynu, H19, Sult1c2a, Scarb2, Isyna1, Slc39a8, Slc44a1, Slc8a1, Krt18, Prr12, Gcnt2, Ccl19, Smoc1, Clec9a, Cmya5, Ccna2,
Nudt14, Arhgap12, Mif, Rps6ka3, Mcm4, Inmt, Ghrl, Ltn1, Plscr1, Tbc1d14, Pabpc4, Tob1, Ctf1, Fxyd1, Plaur, Fndc4, Tspo, Aadac, Ankh, Flna, Stfa2l2, Ptger3, Gstz1, Ldhd, KIS2,
Bmf, Nuf2, Atp2b2, Papss2, Cyp17a1, Psmc6, Mturn, LOC102548267, Ube2g2, Olr59, Pou6f1, Ass1, Gjd3, Smpd4, Racgap1, Angptl3, Fkbp11, Slco2b1, Alg12, Ces1d, Efemp2, Ralgapb, Pik3c2g, Itgal, Ivd,
Nim1k, Flvcr2, Srebf2, Nfib, Gask1b, Timp3, Rnf125, Tnfrsf12a, Irs3, Tnfaip3, Cyp2f4, Gchfr, Ctnna2, Mppe1, Acer2, Cd59b, Tsku, Lactb2, Tmem248, Gjb2, Pkia, Mab21l3, Birc5, Npl, Mro,
Khk, Zfhx3, Acaca, Plcd1, Hid1, Cd163, Pcdh17, Hsd11b2, Rpa1, Casp1, Lyz2, Slc25a51l1, Adhfe1, Alox5ap, Clec4a3, Fgfr2, Sult1e1, Fga, Shb, Tnip2, Lgmn, Slc4a4, Ptpdc1, Cd300c2, Lox,
Tbc1d8, Alkbh2, Zfhx4, Laptm5, Tfap4, Cd5l, Ppp2r5e, Gclm, Sez6, Slc25a21, Ccnb1, IFI211, Rnase4, Mcrip2, Elk3, Eef1b2, Scn1b, Adamtsl2, Phyhd1, Pprc1, Sucla2, Kif23, P2rx7, Cygb, Lss,
LOC102547700, Gstm2, Fig4, Afap1l2, Gorasp1, Aopep, Agl, Npdc1, Pparg, Agpat3, Pdgfra, Ucp2, Smarca2, Adtrp, Anxa3, Plekho1, Slc25a4, Zc3h12a, Rcn1, Ift81, Inpp5d, Ptpn3, Ndrg1, Sord, Eprs1,
Sirpa, Calhm2, C130050O18Rikl, Eif2ak3, Msmo1, Edil3, Fitm2, Trpm4, Ccdc107, Arl2bp, Dap, C5ar1, Ecscr, Lcp1, Apbb3, Sema3c, Klf12, Sdsl, Fn3k, Cd300a, Dpys, Napsa, Ube2t, Serpina11, Aldh5a1,
Cmbl, Dmtn, Angptl4, Ramp2, Il1r1, Rasa3, Kctd2, Popdc2, Grhl1, Net1, Pdk3, Tifa, Klf4, Chic1, Rad52, Cgn, Fndc3b, Hm13, Rhbdf2, Cdca3, Arfip2, Clcn5, Arpc1b, Rras, Krt79,
Rnf141, Slc37a4, Pimreg, Lbp, Ehhadh, Tubb6, Igfbp3, Pgap6, Pla1a, C1S1, Pgm3, Saal1, C2cd2, App, Cyrib, Elapor1, Acadsb, Gstm7, Slc25a15, Igfals, Igfbp7, Jam2, Nus1, Id2, Arhgap9, Bhmt2,
Nfkbiz, Slc46a1, Clec7a, Akr1c8, Wdtc1, Slc22a19, R3hdm2, Colq, Pcolce, Hspa14, Tradd, Sbno2, Mcee, Map2k6, Ttc23, Flot2, Cryl1, Rgs4, Ppdpf, Dpy19l3, Fzd4, Olfml2b, Rnf39, Snx4, Timp1,
Rgs16, Pld3, Bphl, Rhoc, Qdpr, Synpo, Atosa, Cd48, Basp1, Znrf1, Vnn1, Cd200r1, Slc11a2, Ninj2, Gmppb, Camk2n1, Idi1, C4h2orf68, Gnpda1, Igll2, Mdh1, Dnajb5, Dhodh, Pcdh18, Fam149a,
Sall1, Cyp4f1, Rad23a, Mup4l1, GM20498, Otulinl, Brwd3, Sesn2, Osbpl11, Bace2, Serpinb1a, Pla2g12a, Ca5a, LOC102550606, Txndc5, Abat, Trim14, Hyal3, Trim24, Slc17a1, Il1a, Hopx, Gpt2, Cyp2c23, Fgr,
Tmem9b, Kcnj8, Prodh1, Mims2, Arhgap42, Dcxr, Dbt, TRIM34B, Atl3, Atp6v0a2, Slc35f6, Slco1a6, Mid1ip1, Cry1, Gtf2b, Trim26, Fasn, Afmid, Golt1b, Nme2, Bcl3, Lnx1, Col12a1, Rab4b, C1rl,
Atf4, Slc13a5, Cln3, Gkap1, Pclaf, Nfam1, Ablim3, Atp13a2, Slco1b2, Cd99l2, Hes6, Herc3, CBM2, Jpt2, Tbl1xr1, Washc4, Abcg1, Akr1e2, Serpina7, Tmlhe, Uroc1, C1galt1, Nt5e, Glipr1, Prnp,
Clec2d2l2, Smim22, Glud1, Igfbp1, Tbc1d31, Sbk1, Rnd2, Sarm1, Nfix, Ppp2r3a, Vipr1, Slc7a1, Folr2, Pcsk9, Adam23, Dsc2, Acmsd, Tacr1, Veph1, Txlna, Rbm47, Mzf1, Fsd1l, Tmem218, Slc39a14,
Thrsp, Cblc, Itgb1, Fcgr2b, Rtp3, Wfdc21, Elovl5, Tnfrsf1a, Plod2, Nherf1, Mapk9, Extl1, Selenoh, Pyroxd2, Nox4, Slc7a7, Tlr1, Itgb3, Ca8, Sema4g, Magix, Ripk3, Srpx, S1pr2, Mafb,
Tbl1x, Spc24, Arhgef19, Ddc, C1qc, Ndufv3, Dynll2, Aspdh, Tmem178a, Fpgs, Rac2, Pck2, Cfap144, Csf1r, Fxyd2, Tnfrsf21, Akr1c3l1, Aldh1b1, Gucy1a1, Galc, St8sia1, G0s2, Tnfaip2, Hmox1, Rab13,
Aif1, Gucy1b2, Rcbtb2, Lima1, Dnajb11, Ssr1, Tmt1b, Mlxipl, Alkbh1, Ssr4, Sectm1b, Cxcl13, Enc1, Urad, Nectin2, Prkar2a, Rhof, Cxcl16, Apol7a, ZNF25, Dpp4, Glyat, Tbx3, Nucb2, Npas2,
C4bpa, Plekhb1, Nme3, H6pd, Pbk, Cdca4, Kank1, Cxcl1, Dcun1d2, Fcnb, Cxcr4, Rpn1, Acsl1, Snx14, Manea, Sorl1, Maob, Adora2a, Mcub, Ubxn2a, Rrbp1, Pdk2, Ttpa, Yars1, Ddx19b,
Ccdc134, Ctla2a, Echdc3, Fkbp4, Ap1s2, Fgl1, Rgs5, Ssr2, Suox, Soat1, Xpnpep2, Gnmt, Hacl1, Asap2, Cimap1b, Upk1b, Irak3, Cdh11, Nr3c1, Aadat, Lcp2, Irag1, Klf2, Hdac11, Per2,
Piezo1, Ifitm2, Otc, Serpinb6a, Nr1i3, Ptprd, Pfkfb1, Asns, Adipor2, Cd86, Zfp367, Nek6, Abca3, Mgmt, Tom1l2, Stard5, Tgm1, Pnkd, Ndrg2, Ubr2, Pex19, Slc2a2, Ift27, Armc9, Ldhb,
Slc26a1, Relb, Elovl6, Dcakd, Ddost, Cndp1, Tjp3, LOC102548205, PRSS43, Tm7sf2, Esam, Cdc50b, Tmem33, Lig3, Csf2rb, Reep6, Calu, Amigo3, Timm10b, Cyp2t1, Cry2, LOC102554026, Adam6, Kcnj15, Plk1,
Foxn3, Fmo4, Aprt, Ccn2, AKR7A5, Arhgdib, Clpx, Daam1, Ldaf1, Ifnar2, Slco1a4, Ska1, Me1, Ceacam1, Gpt, Ebf4, Fabp7, Aldh1a3, Msln, Smyd4, Inhba, Myorg, Ptgs1, Adgrl1, Cth,
Ankrd46, Cyp39a1, Sting1, Dstl1, Gas6, Ak1, Hck, Vegfb, Zfp618, Meis1, Tmem39a, Kdm1b, Mmp15, Foxk2, Cd37, Nadsyn1, L3hypdh, Ppp1r9b, METTL7A1, Msra, Ezh2, Hgd, Pelo, Greb1l, Camkk2,
Mapt, Il7, Mlec, Heatr6, Chi3l1, Cars2, Entpd5, Map7d1, Tceal9, Slc1a4, Eaf2, Creld2, Csf3r, Msn, Crip1, Mmp8, Cd200r1l, Gadd45b, Lonp2, Insig2, Cd320, Bhlha15, Col4a1, Trim3, Itgb2,
Pla2g2a, Cyp51, Fn3krp, Spon2, Slfn2, Kcna2, Pla2g4a, Armcx3, Filip1l, Ifitm3, Shpk, Ndc1, Lpl, Nos1ap, Lgalsl, Ccnf, Sh3bgr, Cmklr1, S100a9, Foxa1, Slc23a2, Tkt, Pmepa1, Psd3, Cant1,
Ptgr1, Ces1e, Tppp, Steap4, Nacc2, Foxh1, Mmgt1, Atp11c, Chsy1, Lrsam1, Zscan5b, Rab40b, DYNLT1A, Dph3, Glt8d1, Rmnd1, Fmo5, Awat1, Reep1, Fcer1g, Obp3, Ppif, Slc13a3, Ap1s3, Fgl2,
Hsd17b10, S100a4, Rnpepl1, Pabpc1l2a, Slc15a3, Nusap1, Cdip1, Cyp26a1, Clec10a, Hspa13, Plau, Lims2, Rasd1, Fahd2a, Trmt10a, Shcbp1, Lcmt1, Coq10a, Lypd8l1, Nmrk1, Tmem106a, Edem2, Cyp2e1, Sec11c, Dusp1,
Ifitm1, Csgalnact1, Ehd4, Xk, Arl5a, LOC134484068, Mdp1, Pm20d2, Smtnl2, Igsf6, Klf15, Arhgap27, Usp2, Senp7, Slc6a6, ZNF436, Ikbkb, Gbe1, Sult2b1, Stk17b, Aig1, Myo1f, Cyp2d3, Aspg, Tagln2,
Iyd, Sh3bp4, Efna1, Tmem176a, Tmem79, Atp8a1, Crem, Cyp26b1, Coro1a, Crym, Dlg5, Galnt18, Snapc2, Nit1, Dok3, Stap2, Arhgap30, Pcca, Rffl, Stat3, Ca7, Id4, Gpsm3, Rmdn2, Slc13a4,
Gpx2, Pds5b, Csrp2, Aqp11, Snx10, Tmem97, Foxa3, Pira2, Ergic1, Vim, Tnfaip8l2, C1qtnf1, Aplp2, Serpinb9, Tfr2, Dgkd, Ttc36, Dram1, Gga2, Sds, Phlda3, Ms4a6a, Aldh1l1, Got1, P2ry10b,
Cars1, Stt3a, Cebpd, Rb1, Clec12a, Atxn7l1, Tmem106b, Slc39a11, Gls2, Bdh1, Pcsk6, Steap3, Fermt3, Klf11, Cks2, Slc30a7, Acot13, St6gal1, Adcy4, Adss1, Adra2b, Lsm8, Anxa4, Tango2, Rgs10,
Rbfa, Plcg2, Hip1, Bbox1, Nav2, Ptpn2, Perp, Ikbip, Macrod1, Tbc1d2b, Cd53, Nudt12, Stx2, Kdelr3, Lyst, Junb, Cyb5r3, Cpt1a, Oplah, Kyat3, Tspyl4, Cebpz, Icam1, Gulo, Slc45a3,
Stab2, Iqgap1, Atp1b1, LILRA3, Arnt, Ptpn18, Smim1, Ppard, Ctss, Zbtb20, Mbnl3, Fmo3, Polr3d, Casp8, Atg16l2, Cdt1, Serpina3n, Lurap1l, Spink1, Vopp1, Lum, Tkfc, Vav1, Ldah, Ckap4,
Slc25a24, Lgals3, Akr7a3, Acly, Smagp, Abhd2, Stac3, Gnl2, Upp1, Pepd, Cyfip2
